Silenced gene: LGALS1
Species: Homo sapiens
Database: CM4AI KOLF21J CRISPRi Gene Perturbation Atlas, Harmonizome

Up-regulated genes (195):
NXPE2 RETNLB FOXS1 NUTM2D WFDC1 FAM180A HBZ CFAP97D1 CNGB1 CNST ADH1B TP53AIP1 GUCY2F AVPR1A EPHX4 CTSF DPF1 SCN2B FSCN2 HPGDS BCO1 CD1C CBY2 RAMACL ABCA13
DRICH1 IL2RA POU3F2 TNR PTPRZ1 PLIN4 POSTN MPL ZDHHC12 AKNAD1 PCDHA2 SACK1F BANF2 SIX6 ZFP92 CYP26C1 KCNE2 CNGA3 MAPK11 RFFL DACH1 WNT8B OR51B2 OR6C4 CORO2B
FSD2 NTRK3 HRCT1 SCG2 EVI2A SART1 KHDC3L NMUR2 CALHM3 AKR7A3 SNTN CYP2C9 UROC1 PTGER1 MMP13 OR5H2 DIP2B STARD8 MAGED4B UBE2B GPR6 RNASEL ERGIC2 TRIM7 TBC1D28
TM4SF20 TEX38 ACOT12 MTERF2 SATB1 WNK1 EOMES FKBP1C STAB1 THBD CEACAM8 TANGO6 ELOA2 MYEOV LGALS4 SLC5A1 SPAG8 RBPMS CBY1 MTNR1B CGB7 TMEM86B HES7 ABHD15 TMIGD3
KDM4D MRGPRE IRGQ LMOD2 ETV3L MPO ZNF138 BTC HSF4 RUFY4 TCF21 C15orf62 FOXG1 GRAP2 LRRC72 LCN1 STX11 ALPG MUC17 LRRN4CL IFT46 OR56B2 SGCA SSTR1 SAA4
THAP5 MFAP5 SPOUT1 TRAT1 PRSS21 RBFOX1 SCGN GGTA1 OCM ACY3 CCDC154 CABCOCO1 CTRL ACKR2 SPINK14 KBTBD2 BSND DUSP7 VMO1 RSPH10B MAGEA6 KLF13 CPO PRDM12 TSPAN8
ITK SLC22A31 ARRDC1 MYOM2 TNFSF15 TRPM6 KYAT1 ZC3H12D PEAK3 ACSM4 PSMA8 MEIS1 BHMT AREG SLC22A6 EFCAB3 EPPIN IL22RA1 ACTL10 TAS2R31 IFNK DBH AVPR1B IL17B ITGAX
FUT6 GOLGA8M PRR35 PLVAP CDH22 SQOR RPUSD1 CORO1A DYNLRB2 PABPC1 RRP9 TSNAX SCN3A TRIM74 CATIP ZNF726 RIOK3 SLC9D1 CALHM1 APOC2
